Retinoic acid_NCI-H596
Homo sapiens, Harmonizome dataset Tahoe Therapeutics Tahoe 100M Perturbation Atlas

Retinoic acid perturbation in NCI-H596 cell line (Tahoe Therapeutics)

Set type: drug perturbation
Association: gene-drug perturbation associations by differential expression of gene following drug perturbation
Measurement: gene expression by RNA-seq

Increased expression (100):
- PDE10A (phosphodiesterase 10A)
- PDE4D (phosphodiesterase 4D)
- PSD3 (pleckstrin and Sec7 domain containing 3)
- SMYD3 (SET and MYND domain containing 3)
- RORA (RAR related orphan receptor A)
- NALF1 (NALCN channel auxiliary factor 1)
- GPC6 (glypican 6)
- VGF (VGF nerve growth factor inducible)
- CDH13 (cadherin 13)
- SEMA3A (semaphorin 3A)
- EFNA5 (ephrin A5)
- CDH11 (cadherin 11)
- LUC7L3 (LUC7 like 3 pre-mRNA splicing factor)
- EXT1 (exostosin glycosyltransferase 1)
- ROBO1 (roundabout guidance receptor 1)
- NKD1 (NKD inhibitor of Wnt signaling pathway 1)
- SGIP1 (SH3GL interacting endocytic adaptor 1)
- MYCBP2 (MYC binding protein 2)
- PUM2 (pumilio RNA binding family member 2)
- SYT1 (synaptotagmin 1)
- TENM3 (teneurin transmembrane protein 3)
- ASPH (aspartate beta-hydroxylase)
- TOP1 (DNA topoisomerase I)
- SPTBN1 (spectrin beta, non-erythrocytic 1)
- PLOD2 (procollagen-lysine,2-oxoglutarate 5-dioxygenase 2)
- PTK2 (protein tyrosine kinase 2)
- GLIS3 (GLIS family zinc finger 3)
- NDRG1 (N-myc downstream regulated 1)
- UBR5 (ubiquitin protein ligase E3 component n-recognin 5)
- NFAT5 (nuclear factor of activated T cells 5)
- TRIO (trio Rho guanine nucleotide exchange factor)
- DST (dystonin)
- FLNB (filamin B)
- NAP1L1 (nucleosome assembly protein 1 like 1)
- MBD5 (methyl-CpG binding domain protein 5)
- NAV2 (neuron navigator 2)
- NABP1 (nucleic acid binding protein 1)
- STC1 (stanniocalcin 1)
- OGA (O-GlcNAcase)
- IGF2 (insulin like growth factor 2)
- CD55 (CD55 molecule (Cromer blood group))
- SEPTIN9 (septin 9)
- PRELID2 (PRELI domain containing 2)
- FBXO11 (F-box protein 11)
- INTS6 (integrator complex subunit 6)
- KDM3B (lysine demethylase 3B)
- UBE2H (ubiquitin conjugating enzyme E2 H)
- KDM4C (lysine demethylase 4C)
- BIRC6 (baculoviral IAP repeat containing 6)
- HSP90AB1 (heat shock protein 90 alpha family class B member 1)
- ALCAM (activated leukocyte cell adhesion molecule)
- PGK1 (phosphoglycerate kinase 1)
- TBC1D22A (TBC1 domain family member 22A)
- CMIP (c-Maf inducing protein)
- HSP90B1 (heat shock protein 90 beta family member 1)
- APLP2 (amyloid beta precursor like protein 2)
- TAS2R14 (taste 2 receptor member 14)
- MKLN1 (muskelin 1)
- NCOA3 (nuclear receptor coactivator 3)
- FNIP1 (folliculin interacting protein 1)
- USP34 (ubiquitin specific peptidase 34)
- MED13 (mediator complex subunit 13)
- NCOR1 (nuclear receptor corepressor 1)
- ARHGAP32 (Rho GTPase activating protein 32)
- ZNF292 (zinc finger protein 292)
- YAP1 (Yes1 associated transcriptional regulator)
- AKAP9 (A-kinase anchoring protein 9)
- NEBL (nebulette)
- CUL3 (cullin 3)
- GBE1 (1,4-alpha-glucan branching enzyme 1)
- AHNAK (AHNAK nucleoprotein)
- APP (amyloid beta precursor protein)
- AGAP1 (ArfGAP with GTPase domain, ankyrin repeat and PH domain 1)
- EZR (ezrin)
- P4HA1 (prolyl 4-hydroxylase subunit alpha 1)
- WWC1 (WW and C2 domain containing 1)
- ITPR2 (inositol 1,4,5-trisphosphate receptor type 2)
- ZFAND3 (zinc finger AN1-type containing 3)
- HNRNPC (heterogeneous nuclear ribonucleoprotein C)
- CERS6 (ceramide synthase 6)
- CANX (calnexin)
- ROBO2 (roundabout guidance receptor 2)
- DCBLD2 (discoidin, CUB and LCCL domain containing 2)
- SCD (stearoyl-CoA desaturase)
- SDK1 (sidekick cell adhesion molecule 1)
- COL5A2 (collagen type V alpha 2 chain)
- NAMPT (nicotinamide phosphoribosyltransferase)
- ATF3 (activating transcription factor 3)
- ELL2 (elongation factor for RNA polymerase II 2)
- ZSWIM6 (zinc finger SWIM-type containing 6)
- ANKRD17 (ankyrin repeat domain 17)
- PRRC2C (proline rich coiled-coil 2C)
- SYNGAP1 (synaptic Ras GTPase activating protein 1)
- KMT2C (lysine methyltransferase 2C)
- PDGFA (platelet derived growth factor subunit A)
- EIF4G2 (eukaryotic translation initiation factor 4 gamma 2)
- HERC4 (HECT and RLD domain containing E3 ubiquitin protein ligase 4)
- RABGAP1L (RAB GTPase activating protein 1 like)
- RUNX1 (RUNX family transcription factor 1)
- BACE2 (beta-secretase 2)

Decreased expression (100):
- EGFR (epidermal growth factor receptor)
- ARID2 (AT-rich interaction domain 2)
- PTMA (prothymosin alpha)
- TMSB10 (thymosin beta 10)
- GAPDH (glyceraldehyde-3-phosphate dehydrogenase)
- LPP (LIM domain containing preferred translocation partner in lipoma)
- ITGA6 (integrin subunit alpha 6)
- FN1 (fibronectin 1)
- RPS6 (ribosomal protein S6)
- ATP2B1 (ATPase plasma membrane Ca2+ transporting 1)
- HNRNPA2B1 (heterogeneous nuclear ribonucleoprotein A2/B1)
- MYO10 (myosin X)
- RBPJ (recombination signal binding protein for immunoglobulin kappa J region)
- PATJ (PATJ crumbs cell polarity complex component)
- SLTM (SAFB like transcription modulator)
- KPNB1 (karyopherin subunit beta 1)
- RPLP1 (ribosomal protein lateral stalk subunit P1)
- MCL1 (MCL1 apoptosis regulator, BCL2 family member)
- MT2A (metallothionein 2A)
- TXNIP (thioredoxin interacting protein)
- ANKRD12 (ankyrin repeat domain 12)
- FOXP1 (forkhead box P1)
- MMAB (metabolism of cobalamin associated B)
- ENO1 (enolase 1)
- ANXA2 (annexin A2)
- ITGB1 (integrin subunit beta 1)
- PRKCA (protein kinase C alpha)
- THSD4 (thrombospondin type 1 domain containing 4)
- ANKRD11 (ankyrin repeat domain 11)
- KTN1 (kinectin 1)
- KANSL1 (KAT8 regulatory NSL complex subunit 1)
- UBE2E1 (ubiquitin conjugating enzyme E2 E1)
- FNDC3B (fibronectin type III domain containing 3B)
- RPL23 (ribosomal protein L23)
- ANKHD1 (ankyrin repeat and KH domain containing 1)
- PPFIBP1 (PPFIB scaffold protein 1)
- LMO7 (LIM domain 7)
- RAD51B (RAD51 paralog B)
- ANKRD28 (ankyrin repeat domain 28)
- HIVEP3 (HIVEP zinc finger 3)
- CNKSR3 (CNKSR family member 3)
- LIMS1 (LIM zinc finger domain containing 1)
- CEMIP (cell migration inducing hyaluronidase 1)
- HSP90AA1 (heat shock protein 90 alpha family class A member 1)
- TTC3 (tetratricopeptide repeat domain 3)
- PABPC1 (poly(A) binding protein cytoplasmic 1)
- COL6A3 (collagen type VI alpha 3 chain)
- RPS8 (ribosomal protein S8)
- RPS12 (ribosomal protein S12)
- DSCAM (DS cell adhesion molecule)
- LCOR (ligand dependent nuclear receptor corepressor)
- ERRFI1 (ERBB receptor feedback inhibitor 1)
- NIPBL (NIPBL cohesin loading factor)
- GLG1 (golgi glycoprotein 1)
- HIVEP2 (HIVEP zinc finger 2)
- IMMP2L (inner mitochondrial membrane peptidase subunit 2)
- DOCK4 (dedicator of cytokinesis 4)
- MACF1 (microtubule actin crosslinking factor 1)
- AKAP12 (A-kinase anchoring protein 12)
- HSPA5 (heat shock protein family A (Hsp70) member 5)
- ANO6 (anoctamin 6)
- RPS25 (ribosomal protein S25)
- YWHAZ (tyrosine 3-monooxygenase/tryptophan 5-monooxygenase activation protein zeta)
- BCLAF1 (BCL2 associated transcription factor 1)
- PSEN1 (presenilin 1)
- DYNC1H1 (dynein cytoplasmic 1 heavy chain 1)
- RPL12 (ribosomal protein L12)
- ARID1B (AT-rich interaction domain 1B)
- AFDN (afadin, adherens junction formation factor)
- SBF2 (SET binding factor 2)
- MED13L (mediator complex subunit 13L)
- SETD5 (SET domain containing 5)
- ERO1A (endoplasmic reticulum oxidoreductase 1 alpha)
- PARD3 (par-3 family cell polarity regulator)
- SERPINE1 (serpin family E member 1)
- MAML2 (mastermind like transcriptional coactivator 2)
- RPS19 (ribosomal protein S19)
- NRIP1 (nuclear receptor interacting protein 1)
- TPT1 (tumor protein, translationally-controlled 1)
- VIM (vimentin)
- BTAF1 (B-TFIID TATA-box binding protein associated factor 1)
- PPP6R3 (protein phosphatase 6 regulatory subunit 3)
- YES1 (YES proto-oncogene 1, Src family tyrosine kinase)
- RNF213 (ring finger protein 213)
- RAP1B (RAP1B, member of RAS oncogene family)
- EEF2 (eukaryotic translation elongation factor 2)
- NPM1 (nucleophosmin 1)
- ESYT2 (extended synaptotagmin 2)
- SMAD3 (SMAD family member 3)
- RSF1 (remodeling and spacing factor 1)
- PTPN12 (protein tyrosine phosphatase non-receptor type 12)
- BTBD9 (BTB domain containing 9)
- SLC38A2 (solute carrier family 38 member 2)
- PTPRM (protein tyrosine phosphatase receptor type M)
- PCCA (propionyl-CoA carboxylase subunit alpha)
- CTNNA1 (catenin alpha 1)
- ADNP (activity dependent neuroprotector homeobox)
- N4BP2L2 (NEDD4 binding protein 2 like 2)
- PTPRG (protein tyrosine phosphatase receptor type G)
- DPYSL2 (dihydropyrimidinase like 2)
